# Epidermal Basal Hrasg12V Eif2B5 GSE126660 1

Organism: Mus musculus
Source: Enrichr library RNAseq Automatic GEO Signatures Mouse
Set type: genes differentially expressed between conditions of a GEO RNA-seq study

Up-regulated or higher (250):
Shb, S100a6, Gm10481, Greb1, Spry4, Eif4e3, Tslp, Gm21769, Slfn10, Adcy7, Acad12, Rin1, Pcdhga7, Pla2g4e, Jade2, Dusp4, Slco2a1, Kcnmb4, Aldh1a3, Saa3, Garem1, Egr1, Oaf, Ccn2, Phlda1,
Atf4, Gm13370, Tk1, Kcnip3, Lrrn4cl, Npnt, Scmh1, Sox13, Ccdc7b, Mast1, Synpo, Trim47, Ripk3, Fam167a, Tmem191, Sv2b, Ptprr, Pck2, Tomm22, Myzap, Thbs2, Tyr, Ier5l, Gjc3, Id1,
Olfm1, Padi3, Coro2a, Kcne5, Hoxa7, Mpnd, Fubp1, Epop, Gm45213, Capns1, D930048N14Rik, Tfcp2l1, Plppr2, Kcnh7, Prr9, Slc7a11, Dbf4, 6820431F20Rik, Gm4925, Foxe1, Duoxa1, Etv5, Gprc5b, Gpr15lg, Tecpr1,
Atp2a3, Cspg4, Lzts1, Pdlim7, Gipc1, Col27a1, Slc38a1, Specc1, Zwint, Atxn1, GM20678, Hbegf, Pprc1, Tmem267, Gm15590, Slc35e4, Arpc1b, Krt75, Sulf1, Col14a1, Duox1, Gm10355, Hmga1, Hnrnpll, Gm20768,
Hmcn1, Gm10709, Etv4, Sprr5, Spc24, Utp18, Ckap4, Dusp3, Gpr37, Adamts10, Paxbp1, Fam43a, Rbbp7, Spry1, Nudt4, Bmal2, Moxd1, Aqp9, Cntfr, Smox, Klk6, Erich1, Rmnd5b, Map7d2, Nck2,
Otud7a, Ltb4r2, Atp1b1, Tpm2, 2610005L07Rik, P2rx3, Grin1, Gatad1, Clcf1, Hmgb2, Gxylt2, Mid1, Inhbb, Fut4, Pxdc1, Aim2, Sprr2d, Fads1, Gsta4, Trim8, Jph4, Irf2bpl, Slc7a5, St3gal1, Slc39a8,
E2f7, Crnn, Krt6b, Krt6a, Slc6a6, Stk40, Id3, Dlgap5, Cdhr1, Sprr2a2, Cd101, Capn2, Pde5a, Faah, Ptk2b, Fabp5, Sprr2h, Sectm1a, Crct1, Thbd, N4bp3, Sfr1, Bcl3, Thy1, Trib2,
Csf2ra, Fgd5, Ets1, E2f4, Afap1l1, Ier3, Arc, Tgfa, Nnt, Rftn1, Capg, Heg1, Deptor, Rpl21-ps15, Fjx1, H2bc12, Ankrd42, B4galt6, Bdkrb2, Emb, Lbhd1, Krt16, Dusp6, Ephb1, Krt83,
Slc23a1, Gmip, Nqo1, Tcf23, Gjb2, Cobll1, Proser2, As3mt, Papln, Dusp9, Lrrfip1, C2cd5, Gm26571, Igfbp7, Cit, Rps6ka4, Krt19, Gm13740, Kcng2, Arhgef2, Sprr1b, Tgfb1, Htr1b, Mgst1, Dusp5,
Sox10, Ctbp2, Dusp2, Exoc3l2, Wnt5a, Cd209c, Igf2bp2, Ptpru, Tmc4, Gm13841, Fosl1, Wdfy1, Ppp1cc, Olfml2a, Atg9b, Ehd3, Asphd1, Gm8210, Wif1, Uaca, Rprm, Gm10240, Lama1, Spred1, Ptges

Down-regulated or lower (248):
Micu1, Rnase1, Angpt2, Atp10b, Atp6v1b1, Adtrp, Cyp2f2, Hsdl1, Aph1b, H4c12, Rictor, Oas1f, Scml2, Scel, Psapl1, Susd2, Slco3a1, Gdpd2, Srgap2, Acer2, Ank, Atp2b4, Itpkc, Penk, Dlg2,
Cobl, Prss23, Zbtb7c, BC067074, C1qtnf1, Il20rb, Rassf10, Pex3, Fbxl20, Cacna2d2, Engase, Etfa, Gba1, Exph5, Acsl4, Arg2, Abhd14a, Arvcf, Cfap57, Gsta1, Tgfbi, Acsbg1, Entpd4, Fstl3, Heatr5b,
Abhd14b, Flg2, Ide, Btbd3, Klhl7, Ncoa4, Chst15, Skint9, Zfp1009, Anxa8, Pak3, Skint4, Ror1, Tor3a, Serpinb12, Rab4a, Aadacl2fm1, Slc22a4, Skint6, Trp53inp2, Rlf, Krt78, Tmem254, Fgfbp3, Nuak2,
Bmf, Dok4, Otop3, Clic3, Gsn, Klhl25, Skint1, Ripk4, Nuak1, Selenop, Gm16148, Ldah, Trappc8, Irs1, Clca3a2, Tuft1, Ggt6, Pcdh9, Adgrb2, Slc16a7, Copg2, Ccr4, Krt15, Gm20716, Lyst,
Paqr5, Rgma, Phpt1, Gm10157, Fcgbp, Rab7b, Fam234a, Oplah, Hal, Chd5, Steap3, Cyp2w1, Cpeb3, Slc6a19, Abca5, Gpcpd1, Pcdh19, Tns1, Cog5, Aldh1a7, Fancg, Psen1, Ppp2r3a, Pgr, Bbox1,
Man2a1, Fosl2, Nbeal2, Gm94, Serpina3h, Sdr16c5, Abcc3, Grm4, Pdlim4, Arhgap24, Gpam, Acer1, Immp1l, Daglb, Ano9, Tgfb2, Agpat4, Fads2b, Dennd4c, Hdac11, Il1rn, Krt7, Tesc, Npl, Edn1,
Tspear, Mab21l4, Reep1, Aox4, Klk5, Pdgfb, Clu, Gpt, Ppp1r14a, Col8a1, Acot1, Ankrd55, Itm2b, Atp13a4, Adamts1, Kif26a, Slc40a1, Extl1, Dmpk, Sacm1l, Parm1, Phyhip, Psma2, Atp6v0d1, Wnk2,
Muc15, Ggta1, Rpl29, Arl4a, Gm16867, Kdm4c, Kdm3a, AI464131, Wnt16, Dsg1a, Slc35f5, Serpinb5, Cpt2, Wnk4, Tspan6, Sdr16c6, Nacc2, Cldn1, Kbtbd11, Chdh, Rasl11b, H4c11, Erp44, Alox12e, Abcd3,
Agpat5, Ptpn21, Adh6b, Acsl1, Gins2, Adh1, Pla2g4a, Tdrd1, Osbpl5, Trp53inp1, Insr, Kdm5b, Tprg1, Gldc, Il6st, Ano7, Tmprss4, Sack1c, Yipf5, Pepd, Hspa12a, Serpinb7, Clca2, Cox7b, Fam163b,
Gjb5, Adamts14, Notch2, Il34, Gpr137b, Dapk1, Sox2, Mapre2, Tppp, Adgrf4, Pigg, Stard13, Cat, Tcn2, Tmem115, Tmt1a, Hbp1, Tmem38b, Mycl, Aldh3b2, Gan, Slc37a2, Tlr5

Study: GSE126660
